Organism: Mus musculus
Source: Enrichr library RNAseq Automatic GEO Signatures Mouse
Set type: genes differentially expressed between conditions of a GEO RNA-seq study

Up-regulated or higher (249):
1600014C10Rik, Abcb1b, Abi3bp, AC139131.1, AC152063.15, Ache, Acta2, Adamts4, Adck2, Adcy3, Adgrb2, Adh6b, Ak1, Alx1, Amph, Angpt1, Aoc3, Aqp5, Arhgef19, Arr3, Arsj, Art1, Asb12, Atp10d, B230217C12Rik,
B630019K06Rik, Bex2, Bhlhe40, Bnip3, Brinp1, C330018D20Rik, Cacng6, Cacng8, Cask, Cbarp, Cckbr, Ccm2, Ccne2, Cd81, Cdh13, Cdh6, Cdkn1a, Cept1, Chn2, Chpf, Chrm4, Chst2, Cks1b, Cks2, Cldnd1,
Clstn2, Cntfr, Comtd1, Cox18, Cpne2, Cpt1c, Creb5, Csrp1, Ctxnd1, Cxxc4, Dcdc2a, Dck, Ddah1, Ddit4, Ddx60, Dgkg, Dglucy, Dixdc1, Dlk1, Duox1, Dync2li1, E030037K01Rik, Eda2r, Ednrb, Efcab5,
Efs, Ei24, Eif4ebp3, Entrep2, Hlf, Epyc, Erdr1x, Espn, Erf, Eva1a, Fam110b, Fancb, Fbln1, Fgf11, Fndc1, Fndc10, Frmpd1, Fscn2, Fst, Gabra1, Gad2, Galnt16, Galnt7, Gamt, Gata3,
Gata3os, Gata3un, Gdf11, Gdf15, Gm12080, Gm12191, Gm12250, Gm12751, Gm13841, Gm18600, Gm20431, GM28048, Gm3298, GM42742, Gm42957, Gm7367, Gm7488, Gm8210, Gm8730, Gng12, Gng13, Gpr153, Gpr179, Gramd1b, Grik1,
H2-M3, H2bc11, Id4, Igfbp6, Inhba, Inhbb, Itga6, Kcnc3, Kcng4, Kcnq4, Krtap7-1, Lamtor3l, Lfng, Lgals4, Lingo3, Lmo1, Lrig3, Lsamp, Lsm5, Lysmd1, Map1lc3a, Medag, Megf10, Meox2, Metap1d,
Mfap5, Mxi1, Net1, Nkapl, Nlgn2, Nptx2, Nr4a3, Nrbp2, Ntn1, Ntng2, Nxpe4, Osr1, P4ha2, Palm3, Pcdhga8, Pcdhgb4, Pcdhgb5, Pcolce2, Pcp4, Pcp4l1, Pdk3, Pdzk1, Pgpep1, Phf19, Phlda3,
Pi15, Pih1d2, Plekhb1, Plk5, Plod2, Pnma8a, Pnpla3, Popdc1, Pou1f1, Prdm6, Prkd2, Prkg1, Prss12, Pttg1, Rab40b, Rbpj-ps3, Rdh12, Rfxank, Rhob, Rhoc, Cck, Rnf19a, RP23-67F4.3, Rpl15-ps3, Rras,
Rspo2, Rspo3, Ryr3, Samd4, Scara3, Serpine2, Sertad3, Sfrp4, Sh3bp1, Shisa5, Sirpa, Six2, Slc27a3, Slc30a10, Slitrk3, Sstr1, St6galnac5, Stk26, Stk32c, Stx3, Tacr1, Tbx22, Tceal3, Thbs4, Thnsl1,
Thoc7, Tmeff2, Tmem200b, Tmem215, Tmem229b, Tmem254, Tmprss11b, Tmx4, Tpmt, Tppp3, Trp53inp1, Tspan18, Tvp23a, Txnip, Ubl5, Uchl1, Ulk4, Upp1, Vegfb, Vhl, Vstm2b, Wnt9a, Xntrpc, Zfp108

Down-regulated or lower (250):
2610005L07Rik, A930003A15Rik, Acsl1, Add2, Adgrv1, Adra2b, Adra2c, Akr1b8, Aldh1a1, Alox12, Arfgef3, Arhgap9, Atf4, Atp6v1b2, Atp8a2, BC100530, Bfsp1, Bfsp2, Birc7, Capn3, Caprin2, Casp4, Casp7, Cbfa2t2, Cc2d2b,
Ccdc178, Cd200l1, Ceacam10, Ceacam2, Cemip, Cep128, Ces1e, Cfap206, Cftr, Chp2, Cnnm2, Cog2, Col10a1, Cpeb3, Cpt2, Crat, Cryba2, Cryba4, Crybb3, Cryga, Crygb, Crygc, Crygd, Cryge, Crygf,
Crygn, Csmd2, Csn3, Cstdc4, Cym, Cyp2a5, Cyp7b1, Cyyr1, D430041D05Rik, Dmxl1, Dnajb1, Dnajc6, Dnase2b, Dnm3, Dst, Dync2h1, Eif5b, Ermap, Esm1, Fam204a, Fat1, Fat4, Fcna, Fgfrl1, Fign,
Foxn1, Frmd3, Gabrg3, Gadd45b, Gars1, Gbp3, Gcg, Ggct, Gm10046, Gm13835, Gm15459, Gm16199, Gm19798, Gm21985, Gm26992, Gm28845, Gm3650, Gm42915, Gm4353, Gm43743, Gm7061, Gpd1l, Gphr, Gpr19, Gramd4,
Gstm1, H4c3, Hbs1l, Hectd1, Herc2, Hipk2, Hmga2, Hopx, Hsf4, Htr1d, Hyal5, Iars1, Idi1-ps1, Idi2, Ift70b, Iftap, Igfn1, Igsf6, Ints6l, Irs1, Itpk1, Jcad, Kcnd3, Kcnj6, Klhl32,
Krt79, Larp1b, Lcn2, Lctl, Lenep, Lgals3, Lim2, Lin7a, Lipg, Lpin1, Lrrc66, Lyz2, Macf1, Magi3, Magix, Matn2, Mdn1, Mical2, Mkln1, Mrpl23, Mterf3, Mthfr, Mtor, Mturn, Mycbp2,
Myh15, Myh7b, Myo18b, Myo7b, Nabp1, Ndrg1, Ngp, Nlrc5, Nobox, Notch4, Npas2, Nr1i3, Olfm4, Optc, Optn, Osbpl11, Pappa, Pde2a, Pde6b, Pdpr, Pgam2, Pilra, Pitrm1, Pkd1l1, Pkp2,
Pla2g4e, Pla2g7, Plaat3, Plekhs1, Podxl, Poln, Ppfibp1, Prkab2, Psd3, Ptges3-ps, Pycr1, Pygm, Rab42, Retreg3, Rnf113a1, Rnf180, Rnf26rt, Rpl30, Rps12, Rps13-ps6, Rtkn2, S100a8, S100a9, Scamp5, Scn11a,
Scnn1b, Shc1, Shroom2, Siglecg, Slamf6, Slc46a3, Slc7a7, Sorbs1, Spag5, Spire1, Stx11, Syn2, Tal1, Tasp1, Tbc1d22a, Tbc1d23, Tbce, Tdrd7, Tecrl, Tenm2, Tent5b, Tex2, Tfeb, Tfr2, Thsd4,
Timeless, Tmc8, Tmem254, Tmprss11e, Tnr, Tnrc6b, Trex1, Trpc6, Tsc2, Ugt1a1, Urb1, Usf3, Usp15, Vps13b, Vps13c, Vps13d, Vps33a, Washc2, Wdr41, Xlr3a, Zbed6, Zbtb17, Zbtb7b, Zfpm1, Zmat4

Gene set: Gata3 Exit-Coupled Lens Fiber GSE131291 1
Study: GSE131291
